Gene list: Fusidic acid_RKO
Species: Homo sapiens
Database: Harmonizome dataset Tahoe Therapeutics Tahoe 100M Perturbation Atlas
Description: Fusidic acid perturbation in RKO cell line (Tahoe Therapeutics)
Set type: drug perturbation
Association: gene-drug perturbation associations by differential expression of gene following drug perturbation
Measurement: gene expression by RNA-seq

Increased expression (100):
- FRMD6 (FERM domain containing 6)
- ZEB1 (zinc finger E-box binding homeobox 1)
- ZNF438 (zinc finger protein 438)
- ARHGAP22 (Rho GTPase activating protein 22)
- HNRNPA2B1 (heterogeneous nuclear ribonucleoprotein A2/B1)
- EXT1 (exostosin glycosyltransferase 1)
- SGMS2 (sphingomyelin synthase 2)
- ABL2 (ABL proto-oncogene 2, non-receptor tyrosine kinase)
- HMGA2 (high mobility group AT-hook 2)
- MCL1 (MCL1 apoptosis regulator, BCL2 family member)
- PHC2 (polyhomeotic homolog 2)
- GFPT2 (glutamine--fructose-6-phosphate transaminase 2)
- CAPRIN2 (caprin family member 2)
- RCOR1 (REST corepressor 1)
- HIVEP2 (HIVEP zinc finger 2)
- IMMP2L (inner mitochondrial membrane peptidase subunit 2)
- HSP90AA1 (heat shock protein 90 alpha family class A member 1)
- AGO2 (argonaute RISC catalytic component 2)
- PITPNC1 (phosphatidylinositol transfer protein cytoplasmic 1)
- CORO1C (coronin 1C)
- SFPQ (splicing factor proline and glutamine rich)
- INTS6 (integrator complex subunit 6)
- SP100 (SP100 nuclear body protein)
- SERPINE1 (serpin family E member 1)
- ASAP1 (ArfGAP with SH3 domain, ankyrin repeat and PH domain 1)
- SIPA1L1 (signal induced proliferation associated 1 like 1)
- FRMD4A (FERM domain containing 4A)
- ASAP2 (ArfGAP with SH3 domain, ankyrin repeat and PH domain 2)
- IFI16 (interferon gamma inducible protein 16)
- ASPH (aspartate beta-hydroxylase)
- SLC38A2 (solute carrier family 38 member 2)
- ANK2 (ankyrin 2)
- WNT2B (Wnt family member 2B)
- SHANK1 (SH3 and multiple ankyrin repeat domains 1)
- AKAP12 (A-kinase anchoring protein 12)
- XRN2 (5'-3' exoribonuclease 2)
- RPS3 (ribosomal protein S3)
- RPS12 (ribosomal protein S12)
- SRRM2 (serine/arginine repetitive matrix 2)
- SLC4A7 (solute carrier family 4 member 7)
- EFNB2 (ephrin B2)
- RAD51B (RAD51 paralog B)
- LRMDA (leucine rich melanocyte differentiation associated)
- LRBA (LPS responsive beige-like anchor protein)
- PRELID2 (PRELI domain containing 2)
- MAP4K4 (mitogen-activated protein kinase kinase kinase kinase 4)
- CDC42BPA (CDC42 binding protein kinase alpha)
- PTPN1 (protein tyrosine phosphatase non-receptor type 1)
- TPM3 (tropomyosin 3)
- RPL41 (ribosomal protein L41)
- RFX3 (regulatory factor X3)
- YBX3 (Y-box binding protein 3)
- RBFOX2 (RNA binding fox-1 homolog 2)
- SERBP1 (SERPINE1 mRNA binding protein 1)
- ACTN1 (actinin alpha 1)
- TRIP12 (thyroid hormone receptor interactor 12)
- EIF2AK2 (eukaryotic translation initiation factor 2 alpha kinase 2)
- HERC4 (HECT and RLD domain containing E3 ubiquitin protein ligase 4)
- ADTRP (androgen dependent TFPI regulating protein)
- PMEPA1 (prostate transmembrane protein, androgen induced 1)
- MAPKAP1 (MAPK associated protein 1)
- ZSWIM6 (zinc finger SWIM-type containing 6)
- EGFR (epidermal growth factor receptor)
- SEMA3A (semaphorin 3A)
- TFPI (tissue factor pathway inhibitor)
- TRIB1 (tribbles pseudokinase 1)
- PUM3 (pumilio RNA binding family member 3)
- PKM (pyruvate kinase M1/2)
- EIF5 (eukaryotic translation initiation factor 5)
- SMYD3 (SET and MYND domain containing 3)
- PHF14 (PHD finger protein 14)
- ENO1 (enolase 1)
- YWHAZ (tyrosine 3-monooxygenase/tryptophan 5-monooxygenase activation protein zeta)
- ANKRD17 (ankyrin repeat domain 17)
- IARS1 (isoleucyl-tRNA synthetase 1)
- FBXL17 (F-box and leucine rich repeat protein 17)
- NAV3 (neuron navigator 3)
- PLEKHA6 (pleckstrin homology domain containing A6)
- EPC2 (enhancer of polycomb 2)
- VMP1 (vacuole membrane protein 1)
- ARHGAP31 (Rho GTPase activating protein 31)
- KPNA4 (karyopherin subunit alpha 4)
- SND1 (staphylococcal nuclease and tudor domain containing 1)
- TAF4B (TATA-box binding protein associated factor 4b)
- PSME4 (proteasome activator subunit 4)
- GTPBP2 (GTP binding protein 2)
- RAP1B (RAP1B, member of RAS oncogene family)
- PMM2 (phosphomannomutase 2)
- PPP1R15A (protein phosphatase 1 regulatory subunit 15A)
- RIGI (RNA sensor RIG-I)
- VPS13B (vacuolar protein sorting 13 homolog B)
- STAT1 (signal transducer and activator of transcription 1)
- GDI2 (GDP dissociation inhibitor 2)
- MT2A (metallothionein 2A)
- MCTP1 (multiple C2 and transmembrane domain containing 1)
- HNRNPU (heterogeneous nuclear ribonucleoprotein U)
- COL27A1 (collagen type XXVII alpha 1 chain)
- DDX5 (DEAD-box helicase 5)
- ASXL1 (ASXL transcriptional regulator 1)
- NEMP2 (nuclear envelope integral membrane protein 2)

Decreased expression (100):
- GAPDH (glyceraldehyde-3-phosphate dehydrogenase)
- ACTG1 (actin gamma 1)
- HSPA5 (heat shock protein family A (Hsp70) member 5)
- PABPC1 (poly(A) binding protein cytoplasmic 1)
- DLC1 (DLC1 Rho GTPase activating protein)
- HSP90B1 (heat shock protein 90 beta family member 1)
- ITGB1 (integrin subunit beta 1)
- LOC112694756 (uncharaterized LOC112694756)
- RBPJ (recombination signal binding protein for immunoglobulin kappa J region)
- RAD21 (RAD21 cohesin complex component)
- LAMB3 (laminin subunit beta 3)
- RPL7A (ribosomal protein L7a)
- KDM3A (lysine demethylase 3A)
- AHNAK (AHNAK nucleoprotein)
- RPLP1 (ribosomal protein lateral stalk subunit P1)
- TXNRD1 (thioredoxin reductase 1)
- PRRC2B (proline rich coiled-coil 2B)
- TPD52 (tumor protein D52)
- PDIA3 (protein disulfide isomerase family A member 3)
- TTR (transthyretin)
- ELL2 (elongation factor for RNA polymerase II 2)
- EEF2 (eukaryotic translation elongation factor 2)
- RLF (RLF zinc finger)
- UBC (ubiquitin C)
- TPT1 (tumor protein, translationally-controlled 1)
- ERO1A (endoplasmic reticulum oxidoreductase 1 alpha)
- TRIO (trio Rho guanine nucleotide exchange factor)
- RPL8 (ribosomal protein L8)
- OGA (O-GlcNAcase)
- PTK2 (protein tyrosine kinase 2)
- MKLN1 (muskelin 1)
- NFKBIZ (NFKB inhibitor zeta)
- CANX (calnexin)
- RPS16 (ribosomal protein S16)
- PARD3 (par-3 family cell polarity regulator)
- RPS6 (ribosomal protein S6)
- PGK1 (phosphoglycerate kinase 1)
- DIAPH3 (diaphanous related formin 3)
- SMURF2 (SMAD specific E3 ubiquitin protein ligase 2)
- USP3 (ubiquitin specific peptidase 3)
- SEPTIN7 (septin 7)
- POLR2A (RNA polymerase II subunit A)
- RPL13A (ribosomal protein L13a)
- ZNF292 (zinc finger protein 292)
- MAP4K5 (mitogen-activated protein kinase kinase kinase kinase 5)
- TPM4 (tropomyosin 4)
- ARID2 (AT-rich interaction domain 2)
- STC1 (stanniocalcin 1)
- RBM39 (RNA binding motif protein 39)
- PRKRIP1 (PRKR interacting protein 1)
- MARCHF6 (membrane associated ring-CH-type finger 6)
- EIF1 (eukaryotic translation initiation factor 1)
- DEK (DEK proto-oncogene)
- MYL12A (myosin light chain 12A)
- FOXO3 (forkhead box O3)
- SBF2 (SET binding factor 2)
- RPL30 (ribosomal protein L30)
- ARL6IP1 (ARL6 interacting reticulophagy regulator 1)
- TEAD1 (TEA domain transcription factor 1)
- MAP3K2 (mitogen-activated protein kinase kinase kinase 2)
- PPP2R2A (protein phosphatase 2 regulatory subunit Balpha)
- PHIP (PHIP subunit of CUL4-Ring ligase complex)
- PPFIA1 (PPFI scaffold protein A1)
- NIPBL (NIPBL cohesin loading factor)
- CALU (calumenin)
- RPS23 (ribosomal protein S23)
- HMGA1 (high mobility group AT-hook 1)
- RPS15 (ribosomal protein S15)
- MTDH (metadherin)
- UBR5 (ubiquitin protein ligase E3 component n-recognin 5)
- BIRC6 (baculoviral IAP repeat containing 6)
- GLG1 (golgi glycoprotein 1)
- MAP1LC3B (microtubule associated protein 1 light chain 3 beta)
- GNAS (GNAS complex locus)
- RAB1A (RAB1A, member RAS oncogene family)
- HLA-A (major histocompatibility complex, class I, A)
- GOLGA4 (golgin A4)
- PNISR (PNN interacting serine and arginine rich protein)
- LMAN1 (lectin, mannose binding 1)
- MIS18BP1 (MIS18 binding protein 1)
- NPEPPS (aminopeptidase puromycin sensitive)
- RPS27A (ribosomal protein S27a)
- RPS20 (ribosomal protein S20)
- RPL32 (ribosomal protein L32)
- WDR45B (WD repeat domain 45B)
- RPL19 (ribosomal protein L19)
- SF3B2 (splicing factor 3b subunit 2)
- RNMT (RNA guanine-7 methyltransferase)
- RPS29 (ribosomal protein S29)
- RPS24 (ribosomal protein S24)
- BRAF (B-Raf proto-oncogene, serine/threonine kinase)
- HLA-C (major histocompatibility complex, class I, C)
- PPP2R5E (protein phosphatase 2 regulatory subunit B'epsilon)
- MATR3 (matrin 3)
- RPL7 (ribosomal protein L7)
- RPL10A (ribosomal protein L10a)
- NAMPT (nicotinamide phosphoribosyltransferase)
- CHCHD2 (coiled-coil-helix-coiled-coil-helix domain containing 2)
- NUP58 (nucleoporin 58)
- MKI67 (marker of proliferation Ki-67)
